Erythromycin_SW 1271
Homo sapiens, Harmonizome dataset Tahoe Therapeutics Tahoe 100M Perturbation Atlas

Erythromycin perturbation in SW 1271 cell line (Tahoe Therapeutics)

Set type: drug perturbation
Association: gene-drug perturbation associations by differential expression of gene following drug perturbation
Measurement: gene expression by RNA-seq

Increased expression (100):
GAPDH, HSPA5, PTMA, RPS6, EGR1, POLR2A, EIF1, PEAK1, FTL, SREK1, EEF2, GARS1, IPO11, SMARCC1, RPL4, GPR107, ANKHD1, TPI1, FTH1, NPAS2, RTN4, GOLGA4, EIF2S2, PPP1R15A, RPS8,
GIGYF2, DIAPH3, BAIAP2L1, BRD4, TUBA1B, ANKZF1, STAG3, BAZ2A, PARD3, PER1, TM4SF1, SNX3, PABPC1, ANP32B, HILPDA, RPL26, DCAF7, RPL18, ZC3H15, UBC, ARFGAP3, HDLBP, SUCO, TIAL1, UBE4B,
ASTN2, RPL21, BSDC1, RPL34, SERF2, KLHDC10, PPM1G, RNF111, FANCI, WAC, RIMKLB, RPS16, GRB10, RBM27, DOT1L, RPL35A, ZNF148, RPL32, BHLHE40, FOCAD, CLIC4, YES1, TPBG, TPT1, MTCH1,
MINK1, OSBPL2, CENPN, UQCRH, GPRC5A, SFTPA2, TRA2A, COX6A1, EXOC6, SRRM1, DNMT1, TERF2IP, RACK1, CAPNS1, TTC17, ALG9, DDX52, VKORC1, S100A9, FAM193A, CREBRF, SETD2, SLC7A1, IFITM3, PPP3R1

Decreased expression (100):
BIRC3, ZC3HAV1, LDHA, FNDC3B, HSP90AA1, TRIO, CD44, DST, CRIM1, OSMR, UACA, PHLDB2, IMMP2L, ANKRD28, ITGB1, PALM2AKAP2, SPAG9, SMYD3, ELL2, HNRNPA2B1, ERBIN, GBE1, FMNL2, MACF1, USP34,
AKT3, ERC2, PDE4D, NAV2, TXNRD1, ARHGEF12, MBNL1, ATM, NCEH1, CENPF, VCL, DYNC1H1, DSCAM, AKAP13, FBXL7, DPYD, BRIP1, NEDD4, MBD5, BCAS3, SMURF2, FER, TMEM123, RIGI, MBNL2,
HNRNPU, LMO7, IRAK2, SOD2, NF1, ITGA2, BIRC6, HIVEP2, BABAM2, SQSTM1, ITPR2, FBXL17, ANKRD12, KCNMA1, DOCK4, ADAM10, ATXN1, IGF2BP2, SMAD3, KMT2E, NT5E, CCDC91, YAP1, EFNA5, NEDD4L,
AGAP1, SVIL, SEMA3C, CCDC88A, RAB7A, SAMD4A, DDX5, EXT1, MON2, RUNX1, ZMYND8, ZNF292, B4GALT5, SON, UBE2E2, TANC2, DENND4A, MRE11, APBB2, NALCN, ZNF652, PNRC1, EFL1, RALY, IFIT2
